# LJP008 HA1E 24H-mocetinostat-0.37

Organism: Homo sapiens
Source: Enrichr library LINCS L1000 Chem Pert
Set type: genes differentially expressed after treatment with a drug or compound
Resource: https://clue.io/

Up-regulated or higher (92):
- CDA (cytidine deaminase)
- ISG15 (ISG15 ubiquitin like modifier)
- CD52 (CD52 molecule)
- FCGBP (Fc gamma binding protein)
- FAM30A (family with sequence similarity 30 member A)
- CD163 (CD163 molecule)
- SLC2A3 (solute carrier family 2 member 3)
- PEG10 (paternally expressed 10)
- RAC2 (Rac family small GTPase 2)
- EPHX1 (epoxide hydrolase 1)
- XIST (X inactive specific transcript)
- HPGD (15-hydroxyprostaglandin dehydrogenase)
- BTG1 (BTG anti-proliferation factor 1)
- IFI6 (interferon alpha inducible protein 6)
- GULP1 (GULP PTB domain containing engulfment adaptor 1)
- KHDRBS3 (KH RNA binding domain containing, signal transduction associated 3)
- C3 (complement C3)
- CLC (Charcot-Leyden crystal galectin)
- ITM2A (integral membrane protein 2A)
- PDK4 (pyruvate dehydrogenase kinase 4)
- DDIT4 (DNA damage inducible transcript 4)
- FYN (FYN proto-oncogene, Src family tyrosine kinase)
- MAF (MAF bZIP transcription factor)
- PRSS3 (serine protease 3)
- COL11A1 (collagen type XI alpha 1 chain)
- ALDH3A2 (aldehyde dehydrogenase 3 family member A2)
- CCNG2 (cyclin G2)
- MUC4 (mucin 4, cell surface associated)
- CRISPLD2 (cysteine rich secretory protein LCCL domain containing 2)
- NMU (neuromedin U)
- CHGB (chromogranin B)
- ENPP1 (ectonucleotide pyrophosphatase/phosphodiesterase 1)
- SLC46A3 (solute carrier family 46 member 3)
- OSR2 (odd-skipped related transciption factor 2)
- UGT2B17 (UDP glucuronosyltransferase family 2 member B17)
- HMOX1 (heme oxygenase 1)
- GPX3 (glutathione peroxidase 3)
- ETS2 (ETS proto-oncogene 2, transcription factor)
- TUBB2A (tubulin beta 2A class IIa)
- IGHM (immunoglobulin heavy constant mu)
- SFRP4 (secreted frizzled related protein 4)
- VAT1 (vesicle amine transport 1)
- NFIL3 (nuclear factor, interleukin 3 regulated)
- OXA1L (OXA1L mitochondrial inner membrane insertase)
- MYH10 (myosin heavy chain 10)
- FN1 (fibronectin 1)
- STOM (stomatin)
- PLS1 (plastin 1)
- CD55 (CD55 molecule (Cromer blood group))
- MAN1C1 (mannosidase alpha class 1C member 1)
- OLFM4 (olfactomedin 4)
- CLEC2B (C-type lectin domain family 2 member B)
- STX1A (syntaxin 1A)
- MTUS1 (microtubule associated scaffold protein 1)
- TSPAN13 (tetraspanin 13)
- DNAJC12 (DnaJ heat shock protein family (Hsp40) member C12)
- CAMK2N1 (calcium/calmodulin dependent protein kinase II inhibitor 1)
- GSN (gelsolin)
- TPD52 (tumor protein D52)
- HERPUD1 (homocysteine inducible ER protein with ubiquitin like domain 1)
- PMAIP1 (phorbol-12-myristate-13-acetate-induced protein 1)
- HEBP1 (heme binding protein 1)
- TUBB2B (tubulin beta 2B class IIb)
- LIPA (lipase A, lysosomal acid type)
- SLC38A1 (solute carrier family 38 member 1)
- RABGAP1L (RAB GTPase activating protein 1 like)
- SLC30A1 (solute carrier family 30 member 1)
- ELOVL5 (ELOVL fatty acid elongase 5)
- PRKAR2B (protein kinase cAMP-dependent type II regulatory subunit beta)
- EPS8 (EGFR pathway substrate 8, signaling adaptor)
- PIEZO2 (piezo type mechanosensitive ion channel component 2)
- LY96 (lymphocyte antigen 96)
- PLAT (plasminogen activator, tissue type)
- ABLIM1 (actin binding LIM protein 1)
- KRT18 (keratin 18)
- TIMP3 (TIMP metallopeptidase inhibitor 3)
- ACKR3 (atypical chemokine receptor 3)
- IGF1 (insulin like growth factor 1)
- HSD17B2 (hydroxysteroid 17-beta dehydrogenase 2)
- CA2 (carbonic anhydrase 2)
- MTSS1 (MTSS I-BAR domain containing 1)
- RGS2 (regulator of G protein signaling 2)
- LGALS4 (galectin 4)
- MUC2 (mucin 2, oligomeric mucus/gel-forming)
- TIPARP (TCDD inducible poly(ADP-ribose) polymerase)
- TSC22D1 (TSC22 domain family member 1)
- PLIN2 (perilipin 2)
- IER3 (immediate early response 3)
- GDF15 (growth differentiation factor 15)
- TXNRD1 (thioredoxin reductase 1)
- CHST15 (carbohydrate sulfotransferase 15)
- AKAP12 (A-kinase anchoring protein 12)

Down-regulated or lower (38):
- ACP3 (acid phosphatase 3)
- ADI1 (acireductone dioxygenase 1)
- AKT1 (AKT serine/threonine kinase 1)
- AUTS2 (activator of transcription and developmental regulator AUTS2)
- AZGP1 (alpha-2-glycoprotein 1, zinc-binding)
- CBR3 (carbonyl reductase 3)
- CCL2 (C-C motif chemokine ligand 2)
- COL1A2 (collagen type I alpha 2 chain)
- COMT (catechol-O-methyltransferase)
- DDX3Y (DEAD-box helicase 3 Y-linked)
- DMD (dystrophin)
- EIF1AY (eukaryotic translation initiation factor 1A Y-linked)
- FAIM (Fas apoptotic inhibitory molecule)
- FXYD3 (FXYD domain containing ion transport regulator 3)
- GMPR (guanosine monophosphate reductase)
- HACD1 (3-hydroxyacyl-CoA dehydratase 1)
- ID2 (inhibitor of DNA binding 2)
- ID4 (inhibitor of DNA binding 4)
- IFRD2 (interferon related developmental regulator 2)
- KDM5D (lysine demethylase 5D)
- LRRC41 (leucine rich repeat containing 41)
- LSS (lanosterol synthase)
- LTF (lactotransferrin)
- MEIS2 (Meis homeobox 2)
- MICALL1 (MICAL like 1)
- NME4 (NME/NM23 nucleoside diphosphate kinase 4)
- PDGFC (platelet derived growth factor C)
- PDZK1IP1 (PDZK1 interacting protein 1)
- PFKL (phosphofructokinase, liver type)
- PLAGL1 (PLAG1 like zinc finger 1)
- RNH1 (ribonuclease/angiogenin inhibitor 1)
- RPS4Y1 (ribosomal protein S4 Y-linked 1)
- S100A9 (S100 calcium binding protein A9)
- SHCBP1 (SHC binding and spindle associated 1)
- SUV39H1 (SUV39H1 histone lysine methyltransferase)
- TRIM22 (tripartite motif containing 22)
- WNT5A (Wnt family member 5A)
- YME1L1 (YME1 like 1 ATPase)
